Set: Calcific aortic valve stenosis Aorta GSE55492
Species: Homo sapiens
Database: Enrichr library RNA-Seq Disease Gene and Drug Signatures from GEO
Study: GSE55492
Set type: genes differentially expressed between conditions of a GEO RNA-seq study
Resource: http://www.ncbi.nlm.nih.gov/geo/

Up-regulated or higher (497):
ACAN, ACP5, ACTA2, ACTB, ACTG1, ACTG2, ACTN1, ACTN4, ADAM9, ADAMTS2, ADARB1, ADGRE5, ADRA2A, AEBP1, AFAP1, AHNAK2, AIF1, ALPL, ANGPTL2, ANKH, ANKRD10, ANTXR1, ANXA1, AOPEP, AP1B1,
APLP2, AQP1, ARHGAP1, ARHGDIB, ARHGEF17, ARHGEF2, ARL4C, ARPC2, ARPC3, ATP6AP1, ATRN, AUTS2, B2M, BACE2, BAHCC1, BGN, BHLHE40, BST2, C1QA, C1QC, C1QTNF3, C1R, C1S, C2, C4A,
C4B, CALD1, CALM1, CALR, CALU, CAPG, CAPN2, CAST, CCDC80, CCL19, CCL5, CCN3, CCND1, CD14, CD163, CD276, CD4, CD44, CD52, CD53, CD55, CD63, CD74, CD93, CDC42EP1,
CDC42EP3, CDH11, CEMIP, CERCAM, CFB, CFH, CFL1, CHI3L1, CHI3L2, CHPF, CHST6, CILP2, CMKLR1, CNN1, CNN2, COL11A1, COL12A1, COL14A1, COL15A1, COL18A1, COL1A1, COL1A2, COL21A1, COL3A1, COL4A1,
COL4A2, COL5A1, COL5A2, COL6A1, COL6A3, COL8A1, COL8A2, COLEC12, COMP, COPZ2, CORO1A, COX5B, CP, CPVL, CPXM2, CRHBP, CRLF1, CRTAC1, CSF1R, CSPG4, CSRP1, CST6, CTHRC1, CTNNA1, CTSA,
CTSC, CTSK, CX3CL1, CXCL12, CXCL14, CYBA, CYBB, CYFIP1, CYTH4, DAB2, DAG1, DAZAP2, DBP, DCN, DDB2, DDX5, DST, ECM1, ECRG4, EEF1A1, EFEMP1, EFEMP2, EHBP1L1, EHD1, EIF3CL,
EIF4B, ELN, EMILIN2, ENPP2, EPS8, EPS8L2, ETV5, EVL, F13A1, F2R, FAM20C, FARP1, FAT1, FAT4, FBN1, FCER1G, FCGBP, FCGR1A, FCGR2A, FCGR3A, FGF7, FGFR1, FILIP1L, FLNA, FNDC1,
FPR1, FSTL1, FUCA1, FYB1, FZD8, GAP43, GAS6, GBP2, GLG1, GLIS2, GNAS, GNG10, GPNMB, GPX1, GRK2, GRN, GTF2I, GUCY1A1, GUK1, H1-0, HAPLN3, HBA2, HDLBP, HIP1, HLA-A,
HLA-B, HLA-C, HLA-DMA, HLA-DMB, HLA-DOA, HLA-DPA1, HLA-DPB1, HLA-DQA1, HLA-DQB1, HLA-DRA, HLA-DRB1, HLA-DRB3, HLA-DRB5, HMCN1, HMOX1, HSP90B1, HSPA1A, HSPA1B, HTRA1, HTRA3, IBSP, ID3, IFI16, IFI27, IFI30,
IFI6, IFIT1, IFITM10, IFNGR2, IGFBP2, IGFBP7, IGHA1, IGHG1, IGHGP, IGHM, IGHV3-21, IGHV3-30, IGHV4-28, IGHV4-39, IGKV1D-39, IGKV3-11, IGKV4-1, IGLC2, IGLC3, IGLV2-11, IGLV2-23, IGLV2-8, IGLV3-19, IGLV3-21, IL10RA,
IL1R1, ILK, INHBA, IQGAP1, IRAG1, ISCU, ISLR, ITGA11, ITGA3, ITGB1, ITGB1P1, ITGB2, ITGB5, ITGBL1, ITM2B, JAG1, JTB, KALRN, KIRREL1, KRT17, KRT18, LAIR1, LAP3, LAPTM5, LASP1,
LBH, LCP1, LCP2, LDHA, LGALS3BP, LHFPL6, LIMA1, LMNA, LMO7, LMOD1, LOXL1, LRP1, LRRC15, LRRC32, LRRFIP1, LSP1, LTBP1, LTBP2, LUM, LY6E, LYVE1, LYZ, MACF1, MAGED1, MAP1B,
MAP4K4, MARVELD1, MCAM, MFGE8, MGP, MIA, MICAL2, MMP2, MMP9, MS4A6A, MSR1, MT-ATP6, MT-CO1, MT-CO2, MT-CO3, MT-CYB, MT-ND1, MT-ND2, MTRNR2L6, MTRNR2L8, MUSTN1, MX2, MXRA5, MXRA8, MYDGF,
MYH11, MYH9, MYL9, MYLK, MYO1D, MYO1E, MYOF, NACA, NBL1, NCKAP1L, NID1, NINJ1, NOTCH3, NPC2, NR1D1, NR2F2, NTM, NUCB1, OLFML2B, OS9, OSMR, PABPC1, PALLD, PAM, PARM1,
PCOLCE, PCOLCE2, PCSK7, PDE4DIP, PDGFA, PDGFRB, PDIA3, PDLIM7, PEAK1, PFDN5, PFN1, PIGT, PKD1P5, PKM, PLA2G2A, PLAU, PLEC, PLEKHO1, PLEKHO2, PLTP, PLXDC1, PLXDC2, PLXNB2, PMEPA1, PML,
PODNL1, POSTN, PPIB, PPIC, PPP1R12B, PPP1R14A, PPP1R18, PRELP, PRG4, PRRC2C, PRSS23, PSAP, PTTG1IP, PXDN, RAB1A, RAB31, RCN1, RGS5, RHOA, RIN2, RNF213, RP11-295K3, RPL17, RPL23, RPL26,
RPL36A, RPL41, RPL6, RPL7A, RPL9, RPLP0, RPS2, RPS27, RPS28, RPS28P7, RPS6, RUNX1, S100A4, S100A9, SCARA3, SCG2, SEC24D, SELENOM, SELENOP, SERPINA1, SERPINA3, SERPINE2, SERPINF1, SERPING1, SERPINH1,
SFRP2, SH2B3, SH3BGRL, SH3BGRL3, SH3KBP1, SH3PXD2A, SLC20A1, SLC25A5, SLC29A1, SLC6A6, SLCO2B1, SLIT3, SLPI, SMOC2, SNED1, SOD3, SORT1, SPARC, SPOCK1, SSC5D, STAB1, STAT1, STAT2, STAT3, STEAP3,
STEAP4, STMN2, SULF1, SUSD2, SYNE1, SYT12, SYTL2, TAGLN, TCEA3, TCF4, TEF, TGFB3, TGFBI, THBS2, THY1, TIMP2, TINAGL1, TMED2, TMEM119, TMEM176A, TMEM176B, TMSB4X, TNC, TNFSF10, TNFSF13B,
TPM1, TPM2, TPM4, TPT1, TRAM2, TSPAN11, TUBA1B, TUBA1C, TYMP, TYROBP, UACA, UNC5B, UTRN, VCAM1, VCAN, VCL, VOPP1, VSIG4, VWF, XBP1, YWHAH, ZEB2

Down-regulated or lower (497):
COX7A1, IFITM3, JUNB, SLC25A6, BSG, COX7C, RPL19, NDUFS6, EPB41L2, PLAC9, RACK1, NHERF2, FKBP5, NDUFA13, JUN, ACIN1, RPL15, TSPYL1, GJA5, MATN2, CD59, FBL, LGALS1, FHL1, EEF1D,
S100A6, PODN, IGKV1-33, TCF21, EMCN, RPL29, RPS11, CHMP3, LAMB2, SAT1, PSMC3, MRPS21, ATF4, TAX1BP3, EMILIN1, NDRG2, RPL10A, GPX4, HBB, PNPLA2, NFIA, RPL14, BEX3, MIF, SCD,
SRSF2, FKBP2, MT-ATP8, HSPG2, SPCS2, CRYAB, ZFP36L1, SPON1, ANXA6, ZFP36L2, ECH1, DBI, LEPROT, RPL8, PRNP, LTBP4, CLDN11, ZFAND5, CHMP1B, MYO15B, CCNI, CEBPD, BEX4, ZMIZ1, COL6A2,
MTRNR2L12, UBE2D3, KANK1, SEC62, UBB, CYB5A, LIMCH1, MKNK2, TSC22D1, IGHV4-34, PPDPF, S100B, NCOR2, HNRNPM, ALDOA, EIF3A, ATP6V0E1, PLIN2, ADIRF, ADH1B, IGSF10, RPL31, TOMM7, CCL2, RHOB,
COL6A6, IGHV1-69-2, CYGB, RPS25, C3, TPD52L1, HBA1, INMT, IGKV3-15, SRGAP2, GLUL, PSMB3, SERF2, BZW1, PHLDB1, SRP14, RPL27A, IGHG3, SRRM2, RPS17, EPAS1, PRDX6, ENG, CFD, EIF5A,
TFPI2, OAZ1, SRSF6, FXYD1, SNURF, ECHDC2, RPS18, MAPT, SCARA5, RPL32, PDLIM3, NSG1, CDC37, TPI1, HNRNPC, ST3GAL1, CAV1, STOM, SNRNP70, MICOS13, TNS2, IGKC, CIRBP, DUSP1, ATN1,
RPS15, CLEC3B, ATOH8, RNASE1, KLF9, NOS3, RPS21, TM4SF1, RPL28, RTL8C, RPL22, PLAT, NDUFC2, EIF1, SERPINE1, NEDD8, ACACB, PRMT1, RPS14, RPL37, COX7A2L, FBLN2, FUS, PIEZO1, GNG11,
RAB1B, FBLN1, MYOC, CHAD, PLPP3, SZRD1, BTG2, WASF2, ANXA2, TMEM258, RPL5, RPL23AP42, IER2, SELENOW, SLC22A17, AL513122, NR4A1, PRDX5, RPLP1, SMAD6, H6PD, PLIN4, MLXIP, OST4, NMT1,
NUCKS1, ZFP36, MAGED2, HSD17B4, FDPS, PER1, HCG4P5, SRSF5, APOE, RPS12, EIF4H, CLU, C7, FOXO3, RPL24, C1QTNF1, KDELR1, RAB11B, TLE5, CALM3, ARL2, HSPA8, RPS23, CPAMD8, MRPL20,
TGM2, PPA1, PPP1CB, ATP5PD, CTSB, FTH1, IGHG4, TPPP, IGLV1-44, POLR2J3, ANGPTL7, DNAJB1, LSM14A, EIF3C, TAF15, NFIX, BLVRB, MYH10, NDRG4, LAMC3, TIMP1, CD9, IGKV1-5, CRIP1, DPYSL2,
TMSB10, MPRIP, RPS9, RPL10, ABLIM1, FMO2, CADM3, VAT1, FCGRT, FGL2, AKR1C1, HAND2, CRIP2, UBA52, ATP6V1F, TIE1, GSN, JADE1, RPL37A, MT-ND4, NDRG1, SAP18, RPS16, IGHV4-59, SNX2,
GPX3, RTF2, MT1X, RPL35, NOP53, RPL13, CTSD, ARHGDIA, RPS3A, CAVIN3, PTPRS, NFE2L1, FTL, ITLN1, ARPC4, AKR1C2, CHMP4A, MSN, TMBIM1, RPLP2, CSDE1, ENO1, NOSIP, VPS51, GAS7,
LENG8, HLA-DRB4, RPL36AL, PRDX1, RPL7, ATP1A2, ECE1, HSPB1, RBP1, SAMHD1, MORF4L1, QSOX1, ZC3H7B, PTMS, ACADVL, CBX3, TMA7, PABPN1, SUMO2, EEF2, MT-ND3, CAVIN1, AP2M1, ARF1, MYL12B,
MASP1, PLVAP, U2AF2, RERE, COX6A1, RTN4, GPSM1, LMAN2, PEA15, PSMB6, TRMT112, CTSL, MAZ, PTMA, RRBP1, RPL3, ITGB4, LRRC59, LRP10, RHOC, LAMB1, HSP90AA1, FOSB, TUBB6, NES,
AKR1B1, CPNE1, PLXNA4, SNRPD2, HNRNPA2B1, IGKV3-20, BRK1, ECSCR, TXNIP, IGFBP5, PLEKHA6, EEF1G, SDC2, IGLV2-14, TIMP3, SDC3, MICOS10, DDAH2, EPHX1, MYADM, MMRN2, RPL18A, KLF15, MYL6, RPSA,
ENSA, ITM2A, MT-ND6, SUN2, SRSF3, COL5A3, HSPB6, TMEM132C, ALAD, CYSTM1, NFIB, EWSR1, GPM6B, HLA-E, HMGN2, MT-ND4L, EID1, PDK4, SEM1, NFKBIA, CCDC124, GATA6, CCN2, COX4I1, JUP,
RPS27A, RPL36, SPTBN1, HNRNPD, H3-3B, NDUFA1, CGNL1, RPL34, PDLIM1, EGR1, RPS29, DPT, HSBP1, NUCLEOLIN, FAM107A, EDF1, ATP5F1B, CA3, RPN1, DNAJB6, RPL13A, HDAC1, FBLN5, ZBTB16, SFRP1,
CCL18, MYH7, ITGA5, FRZB, FOS, SLC3A2, PDCD4, PARK7, RPL11, YPEL5, NUDT16, PPP1R1B, SELENBP1, RPL12, PSMB4, ABCA8, TSC22D3, CYB5R3, DDB1, TOB2, SOD1, EIF3L, C4B, APCDD1, DHRS3,
AC090498, THBD, TM9SF2, PRRC2A, FAU, MARCKSL1, SEMA3B, COPS9, SRSF1, TAGLN2, CNTFR, MYL12A, NDUFB9, RPS20, CD99, RPS3, FASN, TKT, CST3, DDIT4, CD151, RPL18, ATP5ME, CD68, TNS1,
TBCA, HMGB1, SFRP4, GSTP1, HYOU1, DEPP1, FKBP1A, IGFBP4, MT-ND5, CD34, AKAP13, RPL4, BNIP3L, RPL27, ALDH2, GANAB, VAMP5, RPL38, EMP1, VIM, TUBB, COX6B1
